Lincnors Noncoding Sterol Homeostasis GSE153291 1
Homo sapiens, Enrichr library RNAseq Automatic GEO Signatures Human

Study: GSE153291
Set type: genes differentially expressed between conditions of a GEO RNA-seq study

Up-regulated or higher (250):
KDM4C, PFKP, CA9, ALDOC, SDAD1P1, BHLHE40, MPI, MUC20, ALDOA, APAF1, MSLNL, FAM47E-STBD1, BCAS1, RASA4B, YPEL2, ENOSF1, KCTD12, SPRY1, HSF4, AHNAK, KCTD11, YPEL1, LPIN3, PPFIA4, TMEM265,
CMB9-22P13.1, SORL1, ERO1A, KRT80, BNIP3, CIART, OFD1, PPP2R2A, STC2, CKB, DHX40, RP11-548H18.2, C8orf58, LRP1, STAT6, FOS, PPP1R3C, IGFBP3, CLK1, AC025335.1, PPME1, LDHA, UPK1A, MT1X, NATD1,
FER1L4, TNIP1, MACC1, RNF223, RNF5, SFT2D3, INSIG2, KDM3A, ENO1, CUL4B, DAPK2, GPR146, ARID5A, ADGRF4, PLAUR, ITGA5, LGALS8, TCAF2, C2orf72, CCDC183, MYO7A, HILPDA, P4HA2, MAP3K8, LOXL2,
RRAGD, TRIB2, KRT7, DNASE1, ERRFI1, DDX41, PLEKHA2, NREP, PDK1, PGM1, LDHAP4, ORAI3, NAMPTP1, PAQR7, HOXA13, WDR54, MYO1E, EFNA3, GBE1, ANGPTL4, CITED2, RP11-61L23.2, CALHM6, CEP250, RELT,
RASA4, VEGFA, RNF181, RIOK3, PCP4L1, PLOD2, ATOSB, PRELID2, ARLN, TSC22D2, BCKDK, KRT19, HMGCL, SNTA1, ZNF395, CCL28, DENND3, AHNAK2, CFAP96, VKORC1, PPP1R3G, EGLN1, ZNF654, KDM5B, RNF122,
CRYBG3, HACL2, LAMB3, MXI1, SLC2A12, WEE1, SH3BP2, CLK3, IRF6, NPEPPS, BMF, NR4A1, GPI, TPI1, RSBN1, DTNA, IKBIP, NEBL, GTF2IRD2B, DDIT4, CAVIN1, PYGL, EEF1AKMT3, TRIM29, NARF,
LNPK, SMYD2, GAPDH, NDRG1, TNNT1, RAB20, PLOD1, NCKIPSD, MB, NIM1K, PPP2R5B, SYNGR3, AMPD3, LAMC2, MGAT4EP, SCARB1, IMMP2L, NAMPT, MTFP1, PKM, DPCD, EDN2, PRSS53, SCAND2P, RCN3,
EVPLL, PTPRN, UBC, FOXD1, TNFAIP8, CFAP251, SYDE1, RASA4CP, ANKZF1, ADM, TCP11L2, BNIP3L, MPZL2, GPR155, ZNF160, ZNF511, PAM, ST8SIA6, QSOX1, PGK1, MATCAP1, SPAG4, PPP1R3E, POFUT4, FTL,
MMEL1, DARS1, ELL2, AK4, MIMS1, NFE2L1, RNF113A, DSCAM, PNRC1, NECTIN4, OLFML2A, ALDH3B1, GALNT18, KLF6, FAM162A, FAM13A, PBXIP1, SAT1, STC1, DIPK2A, GYS1, FAM110C, SCNN1B, ENO2, SFXN3,
ERCC5, TMEM263, FANK1, RBPJ, S1PR4, DAPP1, YEATS2, TLE6, DSP, PGAM1, GAD1, NOL3, ASPH, PFKFB4, RIMKLA, CCNG2, ACAP1, S100A4, P4HA1, HERC3, MNMIP1, DPYSL4, B3GNT4, PFKFB3, PRSS8

Down-regulated or lower (250):
AAGAB, ABCB8, ABCE1, ABHD3, ADCK1, ADCY5, ADRA2C, AEN, AIFM1, AIMP2, AK1, AKIRIN1, ALDH1B1, ALDH4A1, AMD1, ANKRD34B, ANKRD52, ANXA7, AP1B1, APEH, ARHGEF26, ARMC6, ARPC1B, ARSB, ASRGL1,
ATP1B3, ATP6V0A2, ATR, AUNIP, BAG2, BEND3, BMAL2, BOP1, C1orf216, CAD, CADPS2, CCDC117, CCDC74A, CCND3, CCNQ, CDC25A, CDC42SE1, CDC7, CDCA7, CEBPG, CEP78, CHAC2, CHORDC1, CHPT1, CHUK,
CLEC3A, CLPTM1L, CLSPN, CMTM6, CNDP2, COA7, CPSF2, CRY1, CTPS1, CTU2, DDIAS, DDX10, DDX20, DDX21, DGKZ, DHRS11, DHX29, DIS3L, DNAJA1, DNM1L, DPH2, DUS1L, E2F4, EEF1E1, EIF2B3,
EIF3J, EIF5A2, ELOVL2, ELOVL5, EMC8, ETF1, EXOG, FANCE, FBF1, FDX2, FICD, FKBP5, FPGS, GCH1, GFM1, GOLIM4, GOT1, GPATCH4, GPS1, GSKIP, GTPBP4, GYG1, HAUS1, HEATR5A, HELLS,
HIP1, HMBS, HMOX2, HPDL, HSP90AA1, HSPA4, HSPH1, HYOU1, IDE, IDH3A, IFNAR2, IL17RB, IMPDH1, IPO4, IRAK1, JADE2, KBTBD8, KIAA0930, KLHL18, KPNA3, LAD1, LARP4, LETM1, LRWD1, LSM10,
LTV1, LY6E, LYAR, MAP4K2, MAPKAPK2, MBNL3, MED12L, MOCOS, MPV17L2, MRPL38, MRPL41, MTOR, MYCL, NAA10, NAA15, NACC2, NAXE, NDOR1, NDUFAF4, NDUFAF6, NDUFS6, NDUFS8, NECTIN1, NETO2, NGRN,
NHERF1, NIP7, NOL6, NOLC1, NUDT3, NUDT5, NUP93, ODC1, OGFOD1, PAK1IP1, PCGF6, PFDN2, PGAP6, PHLPP2, PHTF1, PIGK, PLA2G4F, PLCD3, PPM1G, PPRC1, PRMT3, PRPF19, PSMD11, PSMG1, PSMG3,
PTPMT1, RAB23, RCAN1, RET, RFK, RIOX1, RNASEH1, RPP40, RPS6KL1, RRP15, RRP9, RRS1, RTEL1, RWDD1, SACS, SAXO6, SCAMP5, SCLY, SCYL2, SDF2L1, SENP3, SFXN2, SFXN5, SIRAL1, SLC20A1,
SLC25A15, SLC25A33, SLC25A39, SLC27A4, SLC35F6, SLC5A6, SLC7A6, SNAPC5, SOCS2, SOCS4, SPAG1, SPRTN, SRM, SRP19, SRSF10, STIMATE, STRAP, STX3, TEDC2, TEX2, THAP12, TIGAR, TIMELESS, TIMM17A, TIMM23,
TMEM147, TMEM201, TMEM33, TMEM50B, TOR3A, TRAF3, TRAPPC14, TSEN15, TST, TTC7A, TTL, UBE2F, UCK2, UQCC2, URB2, UTP20, VARS1, WDHD1, WDR4, WDR62, WDR76, XPR1, ZMPSTE24, ZNF30, ZNF689
